Organism: Mus musculus
Source: Enrichr library Microbe Perturbations from GEO
Set type: genes differentially expressed after infection
Resource: http://www.ncbi.nlm.nih.gov/geo/

Up-regulated or higher (186):
1200016E24RIK Tcim 3930401B19Rik Jcad Ace Acer2 Acot1 Acta2 Actb Actg1 Adamts15 Ahcyl2 Angptl4 Arrdc3 Atp1b1 AU040972 B2m Bcl2l1 Bgn Bpifa1 Bpifb1 C1qa C3 Ca3 Cav2
Ccl8 Ccn2 Cd74 Cd9 Cdkn1a Cebpb Cebpd Cemip2 Cfd Chia1 Chi3l1 Chil3 Clca1 Cldn5 Col4a1 Cst3 Ctnnb1 Ctsh Ctss Cxcl15 Rtl8a Cyp2f2 Cyp4b1 Ddit4 Dusp1
Dusp6 E430024C06RIK Ear12 Edn1 Eef1a1 Eef2 Efnb1 Eif1 Eln Erdr1x Errfi1 F2r Fam107a Fasn Fau Fcgbp Fmo2 Fn1 Foxo3 Ftl2-ps Gata2 Glul Gpihbp1 Gpx3 Gsn
H2-Aa H2-Ab1 H2-D1 H2-Eb1 H2-K1 H2-L H2-T23 Hba-a2 Hbb-b1 Hilpda Hp Hpcal1 Hspa8 Ifitm3 Igha Il18r1 Inmt Irf2bp2 Itm2b Itpripl2 Jchain Klf15 Klf2 Klf4 Klf9
Laptm4a Ldha Lgals3 Limch1 LOC100048552 LOC100504120 LOC100504898 Lox Lpin2 Lpl Lrg1 Ly6c1 Ly6a Lyz1 Lyz2 Macf1 Mcf2l Mcl1 Tmt1a3 Mfap4 Mpeg1 Mrc1 Muc5b Neat1 Nfkbia
Npc2 Ear2 Nupr1 Ogn Picalm Pigr Plin2 Pmp22 Prelp Psap Reg3g Retnla Rgcc Rhob Rnase2a Rpl10 Rpl18a Rpl31-ps17 Rpl4 Rpl7a Rpl8 Rps14 Rps15 Rps15a Rps2
Rps23 Rps3a1 Rps5 Rps6-ps4 S1pr1 Scarb2 Scd1 Scgb3a1 Selenop Sema3c Serpina3g Sftpa1 Sftpd Sgk1 Sgms1 Slc10a6 Slc26a4 Slc34a2 Snrk Srgn Ssh2 Sult1a1 Tagln Tcl1b3 Hc
Tcn2 Thbd Tmsb4x Tns1 Tpt1 Trp53inp1 Tsc22d3 Uba52 Vwf Xdh Zbtb16

Down-regulated or lower (414):
Irx3, Gprc5a, Kdr, Alb, S100a11, Serpina1c, Anp32b, Atp5pd, Cnbp, Myadm, Alas2, Tnfsf10, Zyx, Rpl27, Nppa, Rplp1, Ndufa1, Ndufb10, Rpl32, Iscu, Cyp2b10, Vamp3, Pdcd5, Serpinb6a, Igfbp2,
Hnrnpa3, Cav1, Trp53bp2, Aqp5, Ripply3, Lpcat1, Rgl2, Bag1, S1pr3, Fam117a, Rps8, Upk3b, Gpx4, Olfml3, Stard10, Atp6ap1, Rpl36al, Cirbp, Phldb2, S100a6, Idi1, Tef, GM3601, Vegfa, Snrpe,
Myh7, Irf1, Pls3, Gpm6a, Ccl21a, Psma2, S100a8, Myh6, Psma4, Qdpr, Polr2m, Hmox2, Tcap, Ppia, Cnn3, Tbx2, Clu, Myh14, Arln, Fam174b, Uqcrh, Polr2l, Mxra8, Igfbp6, Pet100,
Sap18b, Atp1b3, Flot2, Gnb2, Ramp2, Serp1, H3f3a, Paip2, Nckap5, Nr1d1, Igfbp5, Limd2, Ly6e, Atp5pf, Cyp2s1, Rarres2, Snx17, Ypel3, Mtln, Psma7, Ushbp1, Mlf2, Cnn2, Tomm6, Atp5mk,
Rpl36a, MARC2, Selenow, Cnppd1, Rpl13, Srebf1, Hmgn1, Ppp1r14a, Morf4l1, Hes1, Fendrr, Por, Wdr6, Ahr, Ubb-ps, Rpl35, Ccn1, Capns1, Dazap2, Gipc2, Rpl14, Elob, Rpl14-ps1, Ppid, Dap,
Zfp503, Krt18, Ankrd1, Spry1, Rnase4, Rpl37rt, Uba1, Ndufa6, Gm12508, Stub1, Nme2, Bcam, Tspan4, Cox6c, Tmco1, Pf4, Adh1, Sem1, Hnrnpu, Prnp, Rps6-ps2, Dstn, H3f5, Pcolce2, Septin4,
Cct6a, Ephx1, Ca4, Imp3, Gm6402, Gm2710, Chmp5, Arhgdia, H2az2, Eef1b2, Taldo1, Tnnc1, Ackr5, Scd2, Tek, LOC100044627, LOC100503721, Dnajc8, Eva1b, Hnrnpa2b1, Ccnd1, Nr1d2, Gstm1, Npepl1, Cadm1,
Nrep, Gimap8, Spns2, Dennd3, Bhlhe40, Gm7334, Pacsin2, Ier3, Actn4, Ptms, S100a9, Grem2, Ndufb11, Pgrmc1, Mup7, Ptprf, Ndufb6, Cbx6, H1f0, Ltb, Pltp, Golga2, Sumo2, Hbb-b2, Cyb5r3,
Spock2, Serpinh1, Ddx5, Ndufs2, Ecscr, Atp5mf, Iglc2, Rps27l, Rps7, Fkbp8, Alas1, Iglc3, Anxa5, Lbh, Pcbp1, Pdpn, Gm10221, Mrfap1, Tmem205, Ehd4, Tpm4, Mid1ip1, Rnf145, LHFP, BC028528,
Rab9, Higd1c, Ndufb4, Ifit3, Calm1, Ager, Chmp2a, Jup, Snx2, Dbp, Msn, Igfbp4, LOC100505088, Pdgfa, GM19420, Zfyve21, Bex2, Emp2, Fus, Baiap2l1, Atp5me, Rpl27a, S100a16, Sertad2, Slc44a2,
Ptgr1, Ctla2a, Cdipt, Mat2b, Cd151, Elovl1, Gm19579, Cd79b, Cldn18, Tnnt2, Gstp1, Tspan7, Adgrg6, Rap1b, Aplnr, Mrps21, Park7, Ces1d, Myl4, Akr1a1, Cd79a, Wfdc2, Bri3, Bnip3l, Rps24,
Krt7, Crip2, Ppp1cb, Rnf215, Psmb4, Rps20, S100a13, Slc25a1, Cox5a, Slc25a4, Inppl1, Sox18, Hs2st1, Gnai2, Alad, Tle5, Rps13, Icam1, Fmo1, Ltbp4, Cyp1a1, Atp5mc3, Myo1c, Smpdl3a, Hspb1,
Btg1, Clec14a, Cystm1, Cbr2, Gm10268, Lyve1, Actr3, Tmem100, Tgfb1i1, Akap5, Scnn1a, Acvrl1, Map7d1, Hmgcs1, Cxcr4, Rasip1, Gabarap, Selenok, Tjp1, Ccdc85b, Vim, Krt8, Tmbim1, Pkig, Fkbp1a,
Cdc42ep1, Gucy1b1, Rpl11, Tns2, Akr1b1, Krt19, Ppbp, Sdc1, Cat, Mapk3, Vdac2, Rpl28, Ndufa13, H3f3b, Lrp10, Ctdsp1, Chchd10, Bmp6, Ndufs6, Tmem50b, Tspan13, Oaz1, Clic3, Lratd2, Gm3150,
Srp54a, Fabp5, Bmp4, Ivns1abp, Shisa5, Rgs2, Tusc3, Gstm2, Cpm, Smim14, Plac8, Mpc1, Hint1, Etv5, Actc1, Cdh1, Cnih1, Gng11, Rpl17-ps10, Dcxr, Glud1, Stk4, Mndal, Ssr3, Pebp1,
Cbfb, Plvap, Tppp3, Scp2, Dnajb9, Rpl13a, Mylip, Ifrd1, Cd81, Lamtor5, Ppp1ca, Ndfip1, Dynlt1a, Efna1, Uqcrb, Calm2, Myl7, Cyb5a, Lmo2, H2ac18, Romo1, Rbp4, Tprg1l, Rps10, Slc39a8,
Tmsb10, LOC630855, Kit, Efemp1, Zfp36l1, Pon1, Rpn1, Tmem123, Tmt1a2, Clic5, Gm10269, Uqcrc2, Hmgn2-ps1, Cox7a2

Gene set: Nippostrongylus brasiliensis_mouse_lung_GDS2024_microbe:142
Study: GDS2024
